Organism: Homo sapiens
Source: KnockTF
Method: differential expression after knockdown or knockout of a transcription factor or cofactor; direction is not given

Most changed genes, in the source's order (500):
CREB3L3 LAMA2 ADAMTS18 CTRC B3GAT1 PARVG CHRFAM7A DTX1 DPP6 SEMA3D ZNF704 PSG4 SH3RF2 PAWR DNAH6 ATP6V1G2 TG MYL11 CHN2 NRP2 TNFRSF4 DCC CD300LG PGC LILRA6
USH2A NAALADL2 HOXD3 SLC47A1 GABRA2 PSD3 STAB2 SAG CACNA1C SAMD11 FOLH1 DPYSL3 TMEM196 SCUBE2 DDX25 RND3 CTSE ATP13A4 NACA4P NTRK3 TDRD10 NEFL PLA2G4C ABCA10 TRPM3
DIP2C RSPH10B STOX2 INMT SULF1 LOC100130950 PAQR5 DOCK5 BEAN1 SCNN1B WBP2NL DTX3 ANKRD36BP2 PSG1 GALR2 IPCEF1 SLC22A8 DNAH2 OR1D2 VCAN MEGF11 HAL BCO2 GGTLC2 TDO2
ARPP21 GLOD5 LRRC19 NEFM PTGES CALHM3 FLJ21408 PLD5 CCN6 NPNT GBP3 CLU PTPN3 MYO3A DCLK1 PRTG GSG1L DPYD SYT6 NLRP3 CCDC141 TACSTD2 MSH4 GABRA4 EPB41L4A
LEFTY2 ALOX15 MATN2 BMP7 CLEC7A FUT5 SNORA8 HLA-DRA PRSS1 OSCP1 ISM2 LILRB1 RSPH4A GCNT3 KRT78 PODN ASB2 GSTT4 GRHL2 EGFR PCDH7 UMODL1 ZHX2 SLC13A5 LY6G6F
COL16A1 LFNG ABCC6P1 RPPH1 ACSS3 NKD1 H1-0 AGXT TF GEM RNASE6 PYY2 CD101 CD44 SNAP91 SOX9 TNS4 SIX3 SLC6A1 SIGLEC6 DNAJB13 CTTNBP2 FER1L4 IHO1 BIN2
CNTN6 TTLL6 MOG C4BPA MUC5B C10orf105 GADD45B TMEM176A LOC643733 MMP9 BCL11A RASSF8 MATN4 TNS3 SPEF2 LGI2 CACNA1D XIRP1 ONECUT1 GPR19 ACOT1 AGBL4 PLA2G4E SELPLG RARRES1
INSYN2B HBB ZFP91-CNTF DAB2IP OR6M1 COX6B2 LOC100240735 FREM2 CYP4F22 SULF2 PRPS1L1 STYK1 CACNA1B LILRB4 SAMD5 EBI3 SGCD SPDYA DOK7 LPO BHMT ABI3BP EPHB1 PRND ARNT2
SPATA31G1 CADM1 PCLO GRM7 MEG3 XAF1 CELF4 ENOX1 RARRES2 TFPI2 GBX1 FAM170B NECAB2 AMOTL2 IGFBP3 CDH5 MIXL1 CRIP1 ADA2 APOA1 ALDH1L2 C9 GNAI1 HEG1 ELAVL3
ITIH3 PKD2L2 UPP1 ATP9A RASGRF1 DLX3 LRRC4 MTUS1 HAVCR2 PLCZ1 GDPD4 CCK CDHR4 TYROBP ART3 COL4A6 KRTAP10-11 ARMH3 LY6G6C SYNE1 NTN3 DMGDH TMEM130 OSGIN1 CLEC12A
ADCY1 PMEPA1 PADI4 CRIP3 DHRS9 SLC1A3 PDE6C SRPX2 SSPN USHBP1 DPEP3 ZMYND15 ST6GAL2 EPS8 CDH12 C1orf115 GPR155 BAALC LRRC15 CALB2 JAKMIP2 CD163 GAS1 SLC35F1 RAET1K
HP CRIP2 AHNAK2 SYT11 ADCY10 MARVELD2 CSH2 PRSS2 EPB41L3 IGSF22 MBP CEACAM21 EVC RPGRIP1 LAMA4 AK7 CXCR2 ATL1 PRKCH RAPH1 SMO ITGB2 EFEMP1 EREG CBLIF
NPHP1 DRD2 COL25A1 SIGLEC15 BCAR4 HSPB8 CHST13 EYS DGKI INHBE CYP17A1 PCOLCE2 MEFV KMO FAM171B LRRC2 RYR2 OR2T5 G0S2 CAMK2B OMP PLEK SIGLEC14 ALLC PROM2
SCN8A ACTL6B CSMD2 ARG2 PIWIL3 PI16 PRKN PHOSPHO1 EVPL APOC2 HBD GRAMD1B CP PHF21B KIF26A FERMT1 CDH6 KCNIP3 PRG4 OPN1SW MRO MTTP SYCP3 MAEL FGD5
OTOA DPYSL5 ACTC1 TGFA RHO ENHO KCND3 KSR2 KCNH6 DPP10 RIPK4 SPATA12 ZNF793 HRH1 ARC OLIG2 PCDHAC1 LOC653712 SIGLEC9 SLC30A2 ABCG4 SPATA21 TRIM26 FMO3 CTH
SIGLEC5 ARHGEF5 H3-4 GNLY CELP AMBN CDK15 LGMN ABCG2 SLC22A11 GNG13 CYP24A1 CCDC85A CRYBB1 GABRG2 TMEM204 CPM P2RY6 ABCC3 CCDC27 CYTH4 RDH8 ITGA6 JAG1 ATP6V1B1
ASB18 TRDN MAP1LC3A CD244 DENND2D HCK LAMB4 ALDH8A1 BEST3 PPP1R1A PADI3 GABRB2 KAAG1 BOLL DUSP2 TUB UGT1A6 NLRP10 ATP10D TKTL1 HIGD1B IQCN CLSTN2 GAB4 SLC8A2
SULT1A4 MAB21L4 CNN3 ARHGAP40 FCRL1 LPAR3 PCDHGB3 TRIM2 IQCF3 DMKN CLDN14 CD226 ANKRD20A4P MPZL2 ALCAM GPX5 SYN1 LGALS9 DSG1 CCDC68 SCN4A CD160 GJA4 KRT17 MUC20
SAMD13 CCKBR VNN2 CYP11A1 SLC2A9 FGD3 PRDM9 GNAT2 CDHR2 GATA4 NRP1 CAPN11 BNC2 SYDE1 NCF2 GNG4 SLC16A11 ALPK3 PJVK TSSK2 FGF8 PTAFR SOX8 ABCB11 GLI2
DDX43 SCTR SLC4A4 ESR1 SEPTIN3 RRN3P2 JPH1 CRHR1 PLEKHG1 ENAM FOXN4 ADAMTS17 IL22RA1 RGL1 RGS20 NTRK2 ABTB3 SPOCK1 PLA2R1 RGL4 GABRG1 FZD6 ADAM18 NLGN1 SH2D4B

Perturbed factor: HSF1 (DataSet_02_73)
